# Snai2 Niche Repressing Osteopontin GSE142705 1

Organism: Mus musculus
Source: Enrichr library RNAseq Automatic GEO Signatures Mouse
Set type: genes differentially expressed between conditions of a GEO RNA-seq study

Up-regulated or higher (250):
Abca2, Abca3, Acaa2, Acadm, Acot12, Acot7, Acp6, Adgre1, Adgrg2, Adhfe1, Adissp, AI467606, Aktip, Aldh1a3, Aldh1l2, Angptl4, Angptl6, Anxa3, Hap1, Arrdc1, Arvcf, Asns, Atg101, Atp1b3, Atp6v0b,
Atp6v0c-ps2, Atp6v0e2, Atp9a, B3galt2, Bend5, Bend7, Bid, Bmp3, Bmx, Bpnt1, Brix1, Btbd9, C1qtnf5, Cadm1, Calml3, Capg, Capn6, Ccdc194, Ccdc69, Ccl6, Ccl9, Ccnd1, Ccpg1, Cd177, Cd28,
Cd9, Cdh15, Cdk2ap2, Cdkn1a, Cers4, Chad, Chd1l, Chil3, Clic5, Cntn1, Coa7, Comp, Cpe, Cracr2b, Creld1, Ctps1, Cyfip2, Cystm1, Dennd3, Dkk1, Dmp1, Dnah6, Dusp6, Dynlt1b, Ebp,
Eif1a, Eif2s2, Elovl5, Enoph1, Epb41l5, Eva1c, Ezr, Fam169b, Fam20c, Fam98a, Ffar2, Fibin, Fn1, Frmd3, Ftsj3, Gale, Galnt3, Galnt7, Gca, Gdpd1, Gfra1, Ginm1, Glo1, Glo1-ps, GM42742,
Gm8810, Gnl3, Grik3, Gxylt2, Gyg1, H2az1, Hagh, Hck, Higd1a, Hmga1b, Hpcal1, Hpgd, Hspa4l, Ide, Ifi30, Igf2, Il20ra, Impdh1, Inhbb, Ipp, Jpt1, Kank3, Kazald1, Kcnma1, Kif1a,
Klhl7, Lama5, Lgr5, Lpar3, Ltv1, Ly6g6d, Macrod2, Mak16, Manba, Map7, Mapk12, Mapkapk3, Me2, Hgf, Mettl26, Milr1, Mmp13, Mospd1, Mrc2, Mtap, Mtcl1, Mtnap1, Mxd1, Net1, Ngp,
Nhp2, Nipsnap1, Nnat, Nop58, Nrbp2, Ormdl1, Ormdl2, Pacc1, Pacsin1, Pamr1, Pde4b, Pdgfc, Pdpn, Pick1, Pkm, Plekhb2, Pnpla2, Postn, Ppip5k1, Prickle1, Prss41, Psen2, Ptgis, Ptgr1, Pxmp2,
Pycr2, Rab4a, Rapgef4, Rerg, Rpain, Rtl6, Samd10, Scamp5, Sdc4, Sema4d, Sft2d2, Sh3glb2, Shc2, Shisal1, Skil, Slc16a4, Slc1a2, Slc1a3, Slc25a23, Slc35g1, Slc36a2, Slc3a2, Slc41a2, Slc48a1, Slc66a3,
Slc6a15, Slc7a4, Slc7a8, Slit2, Spata13, Sphkap, Spns2, Spred3, Srgap3, Srgn, Ssbp2, Sstr2, Syngr2, Tars1, Tdrkh, Tecr, Tgfbi, Thnsl1, Tjp1, Tll2, Tm2d3, Tmed4, Tmem106c, Tmem117, Tmem125,
Tmem170b, Tmem177, Tmem62, Trib2, Tsc22d1, Tspan11, Ttc1, Tyms, Ube2j1, Ubtd2, Uchl5, Usp15, Usp2, Vdr, Wbp2, Wnt4, Wwc1, Wwp2, Xtbd1, Yars1, Zbtb7c, Zdhhc12, Zfp1007, Zfp612, Zswim5

Down-regulated or lower (250):
2010106E10Rik A930004D18Rik A930011G23Rik Abca9 Abi3bp Acsf2 Acvrl1 Adcy4 Add3 Adh7 Adora2a Agps Agt AI607873 Ajm1 Amotl1 Amy1 Ap4m1 Ar Arhgef17 Arhgef25 Arhgef40 Arhgef5 Arhgef9 Arsa
Arsb Arsi Asb16 Atp13a3 Atp6v0c Atrnl1 B4galt6 Bace2 Bbln C1ra C3 Cabin1 Cand2 Casp3 Ccbe1 Ccl7 Cdkl1 Cds1 Chst15 Cib2 Clip2 Clu Clxn Col16a1 Col26a1
Col6a1 Col6a2 Col6a3 Coq8a Cox6b2 Cped1 Cpxm1 Crym Cryz Cttnbp2 Ctxnd1 Cul7 Cxcl16 Cyyr1 Dapk1 Dchs1 Dennd2a Dennd4b Des Dixdc1 Dmc1 Dnaaf3 Dnajc10 Dzip1 Ebf1
Ecm2 Ecscr Elovl4 Enpp2 Erbb2 Evc Exoc3l2 Fads1 Fam171b Fbf1 Fnbp4 Fut4 Gaa Galt Gimap5 Gm13864 Gm20458 Gm3604 Gm5345 Gpr50 Gstk1 Gstm7 Gucd1 H2-DMb1 Haus3
Hcar1 Heph Hsf2bp Hyou1 Ifi203 Ifi204 Ifi27 Ifi44 Ifit1 Ifit2 Ifit3 Ift27 Igsf10 Ikzf4 Irak4 Irf7 Isg15 Jup Kctd12 Kdm3b Kif3a Kif3c Klf7 Klhdc8b Krabd3
Lcp2 Ldhb Lgals3bp Llgl1 Lrrc36 Ly6e Lynx1 Man2a1 Man2a2 Man2b2 Map6d1 Mboat2 Mcc Mdk Meiob Mfap2 Mgmt Mrgpre Ms4a4d Myh9 Naaa Naalad2 Nfat5 Nin Nol3
Npr1 Olfml2a Osbpl3 Oxct1 P2ry1 P2ry10b P2ry12 Pagr1a Pank3 Pard6b Pcdha11 Pcdha4 Pcdhb2 Pdlim7 Peak1 Perm1 Phc1 Pi4ka Pid1 Pkmyt1 Pla1a Pld3 Plekhf1 Plekho2 Plod3
Ppm1k Prkar2b Prrg1 Prss12 Ptges Pxdn Rabgap1l Reps2 Retreg3 Rhoj Rigi Ripply3 Rnase4 Rptor Rtp4 Samd14 Sardh Sdk2 Sema7a Senp7 Serhl Sesn1 Sgcd Sgk1 Sh3bgrl3
Sh3d19 Sh3yl1 Shd Shroom1 Slc29a3 Slc35g2 Slfn10 Slfn9 Smarca2 Snai2 Snx22 Snx33 Socs2 Sp100 Sp4 Sptbn1 St8sia2 Stat2 Steap2 Stxbp4 Tap1 Tcaf2 Tceal3 Tfpi2 Tgfbr2
Thsd1 Tlcd2 Tmcc3 Tnik Tor4a Tppp3 Tram1l1 Tril Tro Ttbk2 Ttc38 Twf2 Ubxn8 Uggt2 Usp18 Wnk4 Yeats2 Ypel2 Zfp369 Zfp57 Zfp618 Zfp827 Zmiz1 Zmynd15 Zyg11b

Study: GSE142705
